Gene set: BRD-K89760040
Species: Homo sapiens
Database: Harmonizome dataset LINCS L1000 CMAP Chemical Perturbation Consensus Signatures
Set type: small molecule perturbation
Association: gene-small molecule associations by differential expression of gene following small molecule perturbation
Measurement: gene expression by L1000 assay

Increased expression (230):
SMC3, SLC22A1, NCOA3, FOXA2, LRP12, IGFBP1, FOXI1, SPP2, ANKRD12, UFL1, CLASRP, PIK3CA, RBL2, CDC50A, GCKR, TDO2, SUSD6, MASP2, TFR2, HYAL1, CACNG5, EIF4A2, PRRC1, LRP6, CDH11,
HAS2, NTS, ST3GAL6, SLCO1B1, YES1, NBPF10, WIPF2, BRD2, SETX, PEPD, NR4A2, CCT6A, YTHDF2, KAT6A, KIFBP, RAB14, STAT5A, HAO1, INPP5B, ENPP1, ZNF148, C8B, GSTZ1, CCL21, CYP1A2,
ANKMY1, SENP6, BAAT, INPPL1, RIMS1, SLC10A1, CDC5L, WASL, APOH, COL6A1, CYP2E1, CHD4, PTGFR, UVRAG, TMEM87A, ZNF12, PTK2B, LMNA, RAF1, PROS1, EDEM3, ETV5, ITIH4, BCHE, CHRM4,
AVL9, SLCO1B3, BTN2A1, BCL6, TOP2A, CHST1, IFNGR1, GMCL1, ATP6V0A4, CHST4, FGA, UXT, VEGFC, ADH1A, AKR1C4, NAV2, SLC1A6, BRD4, SEC24B, LPAR2, MAPK8IP3, SMCP, FOSB, TXNRD1, KIFC1,
SUGP2, PCDH17, RGS17, RASSF9, SRSF11, CYP2C9, C4BPA, HPS5, PIK3R4, HPD, MET, DEPDC1, EML2, ETV1, MDM2, NTRK2, SYPL1, ZXDC, WDR59, CFHR2, KBTBD2, RARB, CDK13, FMO3, CXCL2,
LAT2, NFAT5, RAD23A, CENPF, MAU2, DHX9, HGFAC, HTATSF1, GNL2, NRXN3, ESF1, FBXO28, NISCH, PCDH9, GADD45A, KMT5B, UTP11, CEP350, RAC1, LGI2, DYRK1A, SRSF4, TFAM, ZNF768, CCL19,
F2, TEC, PON1, DUSP4, KNG1, AZF1, TMEM120B, FGF7, COPB1, RSBN1, TAF1, RSRC1, ROCK1, MYCBP2, DERL1, CYP2A6, CALB1, HERC2P3, SETD1B, EIF4G1, CUL9, NT5E, NAA15, SEC24D, LPIN2,
CSHL1, SERPINC1, C8A, CCL16, PTPN4, COL1A2, EPS15, PTPN6, AIP, MMP19, CEP76, CEP192, C6orf62, NDRG2, BTF3P11, SUMO1, DYNC1LI2, BUB1, COL6A3, SNTB1, GNG13, AHSG, C6, CHD8, NEK2,
PPP1R10, UBA6, ATP1A1, ARID1A, F9, CLEC4M, PSMC6, ACAN, IFNA21, SERINC1, USP47, ENG, ZBTB18, SNAI2, GPX2, YEATS2, GPR63, CYP3A4, ADRA1D, DNMT1, RALGDS, FGB, CD22, HMGB1, SYT13,
ZNF318, ADCYAP1, LECT2, NSD3, TCAF1

Decreased expression (219):
SEC61A2, PNLIPRP2, ACOX3, LETM1, SULT2B1, ANO10, CPA4, MPV17, WFS1, QDPR, H2AJ, CPLX2, SLC8B1, CARS2, SLC25A23, KL, DCAF17, NT5DC2, SCTR, SLC49A3, SNHG20, TMEM127, FABP3, LRRC19, TPH1,
VILL, NXPE3, PRDX2, ITPKA, PSMC3IP, MARCHF2, CRNN, CETN2, SOX15, RABEPK, CNPPD1, SLC13A2, GCAT, UBAP2, CRIP1, SSR4, SLURP1, UAP1L1, MAGEB2, ENDOU, DLX2, ADGRG1, CYP46A1, ASMT, CCDC85C,
PDE11A, BABAM2, PNMA2, CNGA3, MMP11, RAD51B, JPT1, ZNF804A, HABP4, HTR4, ALPK3, DNPEP, NHEJ1, SCUBE2, PPP3CA, CTRB2, FABP5, PJA1, DIO2, VPS35, SAP30BP, JADE3, GPR32, P2RY14, HLA-DRA,
BBLN, ACE2, KLK13, PPY, MRPS11, MYL9, GRPEL1, PCDH8, DENND2A, AMDHD2, SPATA7, KRT37, PTMA, NAT8B, COX5B, APBB2, LSR, CACNA1D, TMEM268, PRR34, CD160, PPY2P, EPM2A, ZNF189, UGT2A3,
SLC2A8, ZFX, FTO, NOL12, HLA-DPA1, HIF3A, SLC13A1, PAAF1, VAV3, SLC25A1, PSPH, CRCT1, NT5C, TMEM140, ATIC, TRIM36, SLCO1C1, SLC5A12, PLBD1, NAA80, SLC5A1, GUCA2B, PAIP2B, METTL2B, BCS1L,
MAGEB1, UQCR10, SORBS3, CENPO, TACO1, STOML1, PTGES3, MAL, OAZ1, MAPK3, SP110, PDZK1IP1, WNT8B, MRPL36, NTAN1, ARMCX4, LHX5, NDUFA3, SPINK5, PDLIM1, AKR1B1, DDA1, GPRASP3, TBX10, CHMP4A,
COX6A1, CLPS, ATP1A2, NPY, LMAN2L, SNX24, TRAPPC2L, HS1BP3, CISH, ZMAT5, KLHL23, APRT, SLC35F2, DGKE, HMOX2, HAUS7, PNPLA4, CDKN1C, UBTD1, HIBCH, ITPK1, MYH7, FBXO40, CYB5A, RAB11FIP5,
CELA2A, CRIP2, KBTBD11, FER, TPI1, TMEM160, GPRASP1, MYD88, CTSS, SLC26A3, PRIM1, PSD, COMMD9, SFMBT1, SLC22A11, H3-3B, ICAM2, METTL1, TBXA2R, MYT1L, CERS6, MRPL40, FGF1, FN3K, CDCA4,
GNB1L, R3HDM1, GPS1, KRT3, GLRX5, HILPDA, RPS6KA1, SLC4A8, AP4S1, P2RX2, HIRIP3, PEX10, PNLIP, ARSF, VEGFB, ACACA, TUSC2, BAD, L1CAM
